# Carbamazepine_COLO 205

Organism: Homo sapiens
Source: Harmonizome dataset Tahoe Therapeutics Tahoe 100M Perturbation Atlas
Set type: drug perturbation
Association: gene-drug perturbation associations by differential expression of gene following drug perturbation
Measurement: gene expression by RNA-seq

Carbamazepine perturbation in COLO 205 cell line (Tahoe Therapeutics)

Increased expression (100):
SYNE2, MYH9, SPTBN1, ARGLU1, DSPP, ERRFI1, DSCAM, MLPH, EZR, DNAJC15, NDRG1, STK24, MACC1, PPP1R15A, B2M, FAT1, APLP2, TXNIP, SORBS1, FOS, GNPDA1, SLC2A1, PABPC1, ATP2C2, ELF3,
SMAD3, MGAT5, PGK1, YWHAZ, LMO7, ACTN4, CTNND1, ARRDC3, VEGFA, B4GALT5, ZKSCAN1, EGLN3, CYP3A5, DSCAML1, CTNNB1, STYXL2, TRIO, PLOD2, ABHD2, PADI1, EFNB2, PFKP, LASP1, CD46, HNRNPA1,
MYO10, CCNL1, KIF16B, IGFBP3, TUFT1, AFF1, AREG, NCOR2, ENO1, DAND5, PLIN2, SCARB1, JUN, MYH14, HNRNPU, CMIP, TSC22D1, BHLHE40, SFTPA2, FHL2, RNF149, ZFP36L1, ABCA1, LIMA1, STS,
ST14, IFNGR1, ANXA11, SH3PXD2A, FZR1, KRT19, CANX, TACSTD2, TNFRSF21, ZNF292, ERO1A, HLA-E, MCL1, QSOX1, TPM3, KIF13B, PHF3, TOP2A, ERCC5, SLC22A23, SEPTIN9, DST, CHD3, CTSB, BNIP3L

Decreased expression (100):
- HSP90B1 (heat shock protein 90 beta family member 1)
- HSPA5 (heat shock protein family A (Hsp70) member 5)
- GAPDH (glyceraldehyde-3-phosphate dehydrogenase)
- RUNX1 (RUNX family transcription factor 1)
- STAT1 (signal transducer and activator of transcription 1)
- RIGI (RNA sensor RIG-I)
- TPT1 (tumor protein, translationally-controlled 1)
- XAF1 (XIAP associated factor 1)
- EPSTI1 (epithelial stromal interaction 1)
- GMDS (GDP-mannose 4,6-dehydratase)
- FNDC3A (fibronectin type III domain containing 3A)
- WSB1 (WD repeat and SOCS box containing 1)
- SNTB1 (syntrophin beta 1)
- MX2 (MX dynamin like GTPase 2)
- RABGAP1L (RAB GTPase activating protein 1 like)
- RRBP1 (ribosome binding protein 1)
- SP100 (SP100 nuclear body protein)
- HLA-B (major histocompatibility complex, class I, B)
- RPL35A (ribosomal protein L35a)
- PARP14 (poly(ADP-ribose) polymerase family member 14)
- MAP7 (microtubule associated protein 7)
- RPS6 (ribosomal protein S6)
- AHI1 (Abelson helper integration site 1)
- ANKRD10 (ankyrin repeat domain 10)
- RPL34 (ribosomal protein L34)
- PAN3 (poly(A) specific ribonuclease subunit PAN3)
- NCOA7 (nuclear receptor coactivator 7)
- ANKHD1 (ankyrin repeat and KH domain containing 1)
- UGGT2 (UDP-glucose glycoprotein glucosyltransferase 2)
- RPL23 (ribosomal protein L23)
- CHST11 (carbohydrate sulfotransferase 11)
- EPHB2 (EPH receptor B2)
- PLSCR1 (phospholipid scramblase 1)
- GNAS (GNAS complex locus)
- DDX60L (DExD/H-box 60 like)
- DNAJC3 (DnaJ heat shock protein family (Hsp40) member C3)
- IFIT3 (interferon induced protein with tetratricopeptide repeats 3)
- AGR2 (anterior gradient 2, protein disulphide isomerase family member)
- PMP22 (peripheral myelin protein 22)
- TMSB10 (thymosin beta 10)
- AP3B1 (adaptor related protein complex 3 subunit beta 1)
- PDIA3 (protein disulfide isomerase family A member 3)
- IFIH1 (interferon induced with helicase C domain 1)
- RPLP1 (ribosomal protein lateral stalk subunit P1)
- RPL26 (ribosomal protein L26)
- MECOM (MDS1 and EVI1 complex locus)
- PARP4 (poly(ADP-ribose) polymerase family member 4)
- ZC3H13 (zinc finger CCCH-type containing 13)
- PERP (p53 apoptosis effector related to PMP22)
- RPS24 (ribosomal protein S24)
- ZBTB20 (zinc finger and BTB domain containing 20)
- ATP11A (ATPase phospholipid transporting 11A)
- NF1 (neurofibromin 1)
- INTS6 (integrator complex subunit 6)
- RSAD2 (radical S-adenosyl methionine domain containing 2)
- IFI6 (interferon alpha inducible protein 6)
- MBNL2 (muscleblind like splicing regulator 2)
- GCLC (glutamate-cysteine ligase catalytic subunit)
- PIBF1 (progesterone immunomodulatory binding factor 1)
- WWOX (WW domain containing oxidoreductase)
- KIAA1217 (KIAA1217)
- BTBD9 (BTB domain containing 9)
- TAS2R14 (taste 2 receptor member 14)
- BRCA2 (BRCA2 DNA repair associated)
- VWA8 (von Willebrand factor A domain containing 8)
- RPL28 (ribosomal protein L28)
- SPIDR (scaffold protein involved in DNA repair)
- LAMA4 (laminin subunit alpha 4)
- DDX17 (DEAD-box helicase 17)
- VTI1A (vesicle transport through interaction with t-SNAREs 1A)
- SIL1 (SIL1 nucleotide exchange factor)
- ZNFX1 (zinc finger NFX1-type containing 1)
- TRIM56 (tripartite motif containing 56)
- ANKRD12 (ankyrin repeat domain 12)
- UBR2 (ubiquitin protein ligase E3 component n-recognin 2)
- SEC24D (SEC24 homolog D, COPII component)
- FTL (ferritin light chain)
- RPLP0 (ribosomal protein lateral stalk subunit P0)
- NUCB2 (nucleobindin 2)
- CDK6 (cyclin dependent kinase 6)
- PLCB1 (phospholipase C beta 1)
- PNPT1 (polyribonucleotide nucleotidyltransferase 1)
- NT5C2 (5'-nucleotidase, cytosolic II)
- SKAP1 (src kinase associated phosphoprotein 1)
- TTC3 (tetratricopeptide repeat domain 3)
- C6orf132 (chromosome 6 open reading frame 132)
- NEBL (nebulette)
- HMGB1 (high mobility group box 1)
- RPL12 (ribosomal protein L12)
- MICU2 (mitochondrial calcium uptake 2)
- SMCHD1 (structural maintenance of chromosomes flexible hinge domain containing 1)
- SLC12A2 (solute carrier family 12 member 2)
- S100A10 (S100 calcium binding protein A10)
- NPAS2 (neuronal PAS domain protein 2)
- HM13 (histocompatibility minor 13)
- FAF1 (Fas associated factor 1)
- HBS1L (HBS1 like translational GTPase)
- HCN1 (hyperpolarization activated cyclic nucleotide gated potassium channel 1)
- SAMHD1 (SAM and HD domain containing deoxynucleoside triphosphate triphosphohydrolase 1)
- NSMCE2 (NSE2 SUMO ligase component of SMC5/6 complex)
